Organism: Homo sapiens
Source: Harmonizome dataset Tahoe Therapeutics Tahoe 100M Perturbation Atlas
Set type: drug perturbation
Association: gene-drug perturbation associations by differential expression of gene following drug perturbation
Measurement: gene expression by RNA-seq

Increased expression (100):
SPARC IGFBP3 TRIO GAPDH DCBLD2 KCNMA1 LDHA FNDC3B PLOD2 BHLHE40 MAP1B SERPINE1 CD44 P4HB HDAC9 RUNX1 TLE4 COL8A1 FLNB LAMC1 HIVEP2 GPC6 DLG1 RTN4 SEPTIN9
ADAM9 POTEF UAP1 SLIT2 HIVEP3 PTPN14 TEAD1 PKM MSN CLIC4 ZEB1 ABL2 ATP13A3 HSP90AB1 MB21D2 C1D TANC2 PRELID2 TPM3 HSP90AA1 GLIS3 PHLDA1 ZNF148 EGLN1 PPFIBP1
SHB FBXL7 ZMIZ1 SLC8A1 RHOBTB3 GPRC5A PDIA3 LAMB1 AKT3 ABCC4 USP9X DIP2C PPARD KDM2A DCLK2 PCBP2 GALNT2 CTBP2 ARRDC3 MYOF LOC112694756 CD59 LHFPL6 SON ACER3
ASPH SOX9 SLC2A3 PABPC1 P4HA1 HELZ CRYBG3 UBA6 CACNA2D3 PTK2 CDH2 BRD2 ZNF638 GOLIM4 GNB4 CTNNA1 SMYD3 KPNA4 MAP4 EIF4G2 TGFB1 ANO6 VEGFC ATP2B4 FNIP2

Decreased expression (100):
HSPA5, VIM, AKAP12, HSP90B1, MT2A, AHNAK, ADAMTS6, CANX, PLAT, S100A6, TPT1, TMSB10, HLA-B, CSTB, PTMA, TM4SF1, CAVIN1, ABI3BP, FN1, RPL35A, NDRG1, SERPINE2, TPM4, SQSTM1, COL3A1,
LMNA, GOLGB1, SPTBN1, RPS24, DGKG, AHNAK2, RABGEF1, SAMD9, ARHGEF10, IFIT3, RPS8, SLFN5, HLA-E, HLA-C, RPS27A, ANKIB1, PJA2, FRMD4A, SORBS2, GNAS, ACTG1, GCC2, RPL37A, CCND1, SLC5A3,
SUCNR1, P4HA2, PRSS23, DKK3, RPL31, RPLP1, BTG1, LOX, ARPC2, FTL, STC1, MYL12A, ARL6IP1, CD55, SLC25A37, SH3KBP1, IFI6, THBS2, SASH1, ZMYND8, RPL34, RACK1, RPL9, DPYSL2, AFF3,
SLC38A1, FBN1, PLXNA2, GDF15, SOD2, RPL37, S100A4, GFPT1, IMMP2L, RPS13, PHLDB2, SFTPA2, MRPS6, NIBAN1, TMEM158, CDR2, FGFR1, SDK1, CALR, OPTN, RPL12, POMP, LIMS1, RPL38, PRMT2

Gene list: Pemigatinib_A-172
Pemigatinib perturbation in A-172 cell line (Tahoe Therapeutics)
